# CRCGN009_HEPG2_24H:N03

Organism: Homo sapiens
Source: Harmonizome dataset Carcinogenome Chemical Perturbation Carcinogenicity Signatures
Set type: small molecule perturbation
Association: gene-small molecule perturbation associations by differential expression of gene following small molecule perturbation
Measurement: gene expression by L1000 assay

theophylline 10.1 um perturbation at 24 h in HEPG2 (Carcinogenome)

Increased expression (57):
- P4HTM (prolyl 4-hydroxylase, transmembrane)
- EPHB2 (EPH receptor B2)
- CXCR4 (C-X-C motif chemokine receptor 4)
- MAP7 (microtubule associated protein 7)
- PPARG (peroxisome proliferator activated receptor gamma)
- MINDY1 (MINDY lysine 48 deubiquitinase 1)
- BZW2 (basic leucine zipper and W2 domains 2)
- CBR3 (carbonyl reductase 3)
- C2CD2 (C2 calcium dependent domain containing 2)
- STK10 (serine/threonine kinase 10)
- ATP11B (ATPase phospholipid transporting 11B (putative))
- CASP2 (caspase 2)
- RELB (RELB proto-oncogene, NF-kB subunit)
- ANKRD36C (ankyrin repeat domain 36C)
- CHN1 (chimerin 1)
- CDX1 (caudal type homeobox 1)
- IKBKE (inhibitor of nuclear factor kappa B kinase subunit epsilon)
- SNAP25 (synaptosome associated protein 25)
- DACH1 (dachshund family transcription factor 1)
- LIPG (lipase G, endothelial type)
- GGH (gamma-glutamyl hydrolase)
- HLA-DRA (major histocompatibility complex, class II, DR alpha)
- GDPD5 (glycerophosphodiester phosphodiesterase domain containing 5)
- PLAGL1 (PLAG1 like zinc finger 1)
- GARRE1 (granule associated Rac and RHOG effector 1)
- TGFBR2 (transforming growth factor beta receptor 2)
- CNPY3 (canopy FGF signaling regulator 3)
- CLASRP (CLK4 associating serine/arginine rich protein)
- LRRC32 (leucine rich repeat containing 32)
- GPER1 (G protein-coupled estrogen receptor 1)
- TXNDC5 (thioredoxin domain containing 5)
- PCSK7 (proprotein convertase subtilisin/kexin type 7)
- PLD2 (phospholipase D2)
- INSM1 (INSM transcriptional repressor 1)
- CELSR3 (cadherin EGF LAG seven-pass G-type receptor 3)
- NFKB1 (nuclear factor kappa B subunit 1)
- MISP (mitotic spindle positioning)
- C1QTNF3 (C1q and TNF related 3)
- ZNF589 (zinc finger protein 589)
- AGTR1 (angiotensin II receptor type 1)
- CCDC88A (coiled-coil and HOOK domain protein 88A)
- ALG9 (ALG9 alpha-1,2-mannosyltransferase)
- CEND1 (cell cycle exit and neuronal differentiation 1)
- SPOUT1 (SPOUT domain containing methyltransferase 1)
- MYBPH (myosin binding protein H)
- CHRND (cholinergic receptor nicotinic delta subunit)
- LY6G6F-LY6G6D (LY6G6F-LY6G6D readthrough)
- DIPK1A (divergent protein kinase domain 1A)
- NOX1 (NADPH oxidase 1)
- GSTT1 (glutathione S-transferase theta 1)
- BPIFA1 (BPI fold containing family A member 1)
- CYP2F1 (cytochrome P450 family 2 subfamily F member 1)
- CORO2B (coronin 2B)
- FKBP10 (FKBP prolyl isomerase 10)
- CYP2J2 (cytochrome P450 family 2 subfamily J member 2)
- MTA2 (metastasis associated 1 family member 2)
- BAZ2B (bromodomain adjacent to zinc finger domain 2B)

Decreased expression (48):
LDHD, PKIG, ZMIZ1, DNAJA3, THAP11, FASTKD5, IARS2, FAIM, DERA, TM9SF3, CCNH, CHMP4B, HMG20B, CCDC86, ZNF586, TCTN1, SLC7A5, TMEM186, LSM5, CSK, MGRN1, RIPK4, NHERF1, MRTFB, PRR13,
ERCC6L, IFT38, IER2, LAPTM4A, HOXA1, CCNC, THUMPD1, CDIP1, HAX1, DOK4, SEPHS2, SPEG, DBN1, GCC1, LIPF, SCRG1, CEBPB, TIMM8A, BCKDK, POLR3E, GFRA1, MOCS2, ATF5
